Perturbed factor: Pbx1 (DataSet_11_102)
Organism: Mus musculus
Source: KnockTF
Method: differential expression after knockdown or knockout of a transcription factor or cofactor; direction is not given

Most changed genes, in the source's order (500):
Mt2 Rhag Hspa1b Sphk1 S100a8 Slc14a1 Cldn13 Lcn2 Hspa1a Pf4 Prom1 Pltp Dntt Ctse Tsks Ppbp Map3k12 Zw10 Gp5 Scin Snhg3 Laptm4b Vwf Pbx1 Gp1bb
Trib2 Cirbp Gpr171 St8sia6 Med12l Gm1976 Plek Treml1 Chd7 Chchd10 Chst13 Srgap3 Xrcc3 Asns H2-Ob Pde5a Angpt1 Endog Fnbp1l Cd48 Slc35d3 Rnf217 Rec8 Plbd1 Klrb1f
Itga2b Ces2g Atp2b4 Lgals9 H2-Aa Klk8 Celsr3 Cbx3 Sbsn Bdh1 Gzmb Ermap Gda Gstk1 Slc45a3 Cd34 Itgb3 Cd27 Gpnmb Ehd3 Slc9a9 Plxnc1 Cd9 Tpm4 Gp1ba
Apoe Macrod2 Chac1 Nck1 Trub2 Ear3 Dgat2 Rhd Nwd1 2310068J16Rik Fam120c Mgam Tuba8 Ctso Prkcq Ptger3 AI506816 Pglyrp1 Cldn12 Arhgdig S100a9 Slc22a3 Mpl Gdpd3 Rnf222
Vmn2r84 Hoxb4 Tgfbr3 Nfia B4galt6 Ccdc59 Ints1 Stx1a Hebp1 Hsd17b7 Mfsd2b Mboat1 Tspan33 Gpc4 Dmkn Ppox Gse1 Klf10 Trem3 Dusp1 Xdh Capn2 Tcp11l2 Klf9 Rab27b
Samd14 Samsn1 Zfp783 Icam4 Fbp1 Tox2 Rchy1 Eva1b Nckap1 Pilrb1 Tgfbr2 Bace1 Nrp2 Arhgap28 Sgms2 Bend4 Rpf1 Afap1 Col5a1 Sesn3 Nucb2 Ubxn7 Mycn F2r App
Calcrl Nebl Gkap1 Klhl17 Epsti1 Kcng1 Lyz2 Il27ra Zfyve27 Csgalnact1 Mtmr12 Rapgef3 Lrrc8c Rbpjl A330102I10Rik Cd99l2 Cenpv Nhsl2 Dcaf6 Mcpt8 Hsph1 Kdm2a Flot2 Gsr Tgm2
Zfp420 Ncam1 Tmcc2 Arf1 Otud5 Padi2 Gpc1 4921524J17Rik Rpl22 Mt1 Ager Gja1 Zfpm1 Cx3cr1 Serpina3g Tacstd2 Zfp945 Ier5 Slc33a2 Hspg2 Agbl5 Pde2a Zfp760 Slc9a7 Tob1
Apoa5 Cd59a 4930520O04Rik Krcc1 1810044D09Rik Socs5 Serpinb6e Lpar2 Fnip2 Dock10 Trmt1l Acvr1 Uhmk1 Gnaz Urgcp Zfp282 Ttc4 Ifi202b Zfp654 9330159M07Rik Rpl27a Casp6 Dcpp3 S1pr2 Slc40a1
Lmna Tcea2 Svip Oas2 Abtb3 Grina Spty2d1 Rps25 Ctu2 Catsper2 Aldh1a1 Gimap1 Sh2d2a Camk1 Cep85 Myc Cux2 Tfrc Meis1 Antxr1 Ogt Hemgn Tom1 Ddah2 2610316D01Rik
H2-Eb1 Lmln Sesn2 Leng1 Slc39a10 Ppt2 Afp Cd74 Rbl2 Atf4 Mpv17l Trim2 Col2a1 Kcna7 Mylk Rbp1 Cds2 Pigo Ctla2b Slc6a13 Arhgap29 Tdrd7 Gna15 Rgcc Fkbp9
Ropn1 Fgr Kit 2510039O18Rik Ctf1 5031434O11Rik Nyap1 Asb3 Hsd11b1 Orc2 Fut7 Sat2 Fhl1 Pias3 4930526I15Rik Mgst2 Lsm7 1500011B03Rik Ikzf3 Chmp3 Myl6b Sema4a Kctd11 Sppl2b Dio2
Ehbp1l1 Zar1 Ppp1r26 Tmem53 Baiap3 Rhoh Mcu Rab37 Eif4a2 C920006O11Rik Fhod1 Ltb4r1 Ccdc117 Hip1r Acbd4 Jsrp1 Pld4 Actn1 AI504432 Kif13a Sytl4 Phc2 H2-K1 Pmf1 Map3k14
Cyp2c29 Cttn Rcn3 Ggn Cdk16 Pim1 Arr3 Mfhas1 Mex3b Crispld2 Nubp1 Socs6 Tuba4a Rap1b Mrpl38 Tmem42 Gng4 Ank1 Galk2 Zranb3 Ifi203 Shcbp1l Tmem151a Dapp1 Hr
Abcb4 Adcy6 Tmem176b Gcnt2 Snhg10 Prm1 Rgs1 Camk2a Mogat2 Camk2b Kif18a Rasa3 1700022A21Rik Gnb4 Igsf1 Zfp386 Krtap3-1 Osbpl3 Dmxl2 Slc29a1 Mpzl1 Txnip Casp8 D130020L05Rik Gramd2b
H2-D1 Etaa1 Spag7 Smap2 Stard4 Ddit4 Galnt16 Ak4 Rtn4r Hfe B2m Armc9 Per1 Ldhd Slc16a7 Cpa3 Fdps Naca Pex39 H2-T3 Dclre1c 5530601H04Rik Rgs18 Calhm2 Rfng
Zc3h7b Pinx1 Cspg4 Zfp672 Arhgap6 Casz1 Il6ra Ear1 9030619P08Rik Tmt1a Ptger2 Srl Smim3 Fbxl5 Rtp4 Ldhb Tmem238 H2-DMa Arap1 Dvl1 Hck Ccndbp1 Ntaq1 Ccp110 Fyb1
Nkx2-9 Mrpl24 Rbms1 4930542D17Rik Zfp36l2 Aqp12 Cdk5r1 Cmpk2 Rhoq Zfp82 Nudcd3 Muc13 Pvt1 Tfpt Jdp2 Avpi1 Fam168a Ftx Crnkl1 St3gal2 Zfp467 Fam131c Pgm2l1 Pigyl Add2
Cyp21a1 Nipsnap1 1700097N02Rik Dguok Epx Slc15a4 Plxnd1 Lrp8 Cep164 Snrpb C1galt1 Gm5124 Heatr5b Pkd2 Rps6ka5 Kpna2 Ints12 BC004004 Hspb1 Jun Dynlt1f Hpn Eif4ebp1 Mcm2 Il15
Lsp1 Blvrb Hemk2 Spry4 Rgs20 Usp2 Parp12 Tas1r3 Rnf185 Parp6 Ifi27l2a Vti1a Glrx3 Prpf8 Ndn Fastkd2 Etnk1 Cd82 Gfi1 Mcts1 Cybb Doc2g Fam117a Arid3a Rcan3
